Organism: Mus musculus (genes given as human orthologs)
Source: Harmonizome dataset GEO Signatures of Differentially Expressed Genes for Transcription Factor Perturbations
Set type: transcription factor perturbation
Association: gene-transcription factor associations by differential expression of gene following perturbation of transcription factor
Measurement: gene expression by microarray

Increased expression (499):
DTNA, EPHA2, CAVIN2, ELAVL1, BDNF, YAP1, NUDT6, ABL2, VIRMA, SPTBN1, POM121, MEF2A, SH3GLB1, IL1RAP, ZZEF1, FICD, RNF44, WDR26, KLHL4, ROCK2, CTTN, ANKRD50, THSD7A, ATP1B1, CMIP,
KIF5B, PRKX, REEP3, NRP1, ATXN2, CYRIB, RUSC2, CDC73, VMA21, SEMA3A, CTNNA1, FZD5, STRN3, NACC2, TMSB4X, MICU3, CADM2, PHLDA1, PEAK1, PPP1R2, CFL2, TOR1AIP2, TNC, PPP1R12B, LIMA1,
ANKRD28, FOSL2, CPEB2, AEBP2, CPEB4, CSF1, LPP, TMEM33, RBM18, ASB1, ATP2A2, JAM2, WNK1, ATE1, MYO10, ZFAND2A, PLEKHA3, CNIH4, TSC22D2, LANCL3, ERRFI1, ELK3, PREX2, GFM1, SNURF,
ZSWIM6, ASAP1, MED13, CCDC71L, IGF1R, RNF214, UBE2I, TEAD1, NID1, CFLAR, EGR3, FBXW11, KDM6B, TMCC1, TXNL1, HIVEP1, FN1, KLF9, ANXA1, HSPA1A, GAPVD1, QSOX1, SIPA1L3, NUMB, BCAR3,
FZD7, ALCAM, SLC35D1, FRYL, CACNA2D1, FAT1, FGF13, RAPH1, EMX1, SLC33A1, LAMA5, FAM219A, PTPRK, LTN1, FAM120A, ARHGAP23, NUFIP2, LTBP1, PJA2, ADPGK, ZDHHC20, STYX, ZFAND3, PURA, ZNF281,
SGMS1, MBNL2, SGMS2, PALS1, STT3A, YLPM1, TRIP11, MTPN, FRS2, FGF7, CPEB3, SRPRB, PTPRG, TMEM131, ZNRF2, MAPRE1, MEMO1, F2R, SLIT2, KIAA2013, RWDD4, RAP2C, ARPC5, PAK2, TULP4,
PIEZO1, AHCYL1, ATF7IP, PIP5K1A, DDR1, CDC50A, CEP170B, FST, TNFSF11, FBXL17, ADAM19, UTP18, GOPC, RNF38, SPOP, PELI2, TRAPPC2, SIMC1, MTOR, FNDC3B, LCOR, ZC3H13, TLN1, E2F3, LIN7C,
CLINT1, SC5D, GHR, URB2, ATF6, MED25, SERTAD2, RBX1, TSHZ2, COL4A2, TTC39B, HELZ, ZFAND5, SSH1, TMF1, BAIAP2L1, MAPKBP1, SLC2A13, ATG7, LRP12, CTPS1, SEC24A, IRAG1, YY1, LRRC8C,
SRRM2, AGO3, RAB18, NAA25, DCAF1, RNF5, TMED5, PRKAA1, BCAR1, NPNT, SEMA3E, ATP6V0A1, VAPA, RSBN1, RMDN2, CD44, MEF2D, SECISBP2L, MPRIP, GNAQ, TJP1, MSX2, PRKG1, LRRK2, IFFO2,
UBE4A, MACF1, HM13, MOB1B, CHUK, RBMS1, EREG, PLXNA1, VPS37A, ESYT2, ZFHX3, STOX2, PTGES3L, ROCK1, FAM168A, SLC30A9, MBNL1, PTPN12, WWTR1, ACTG1, CEBPD, HECTD2, HIPK2, ARHGEF17, CPNE4,
TMTC3, KLHL2, ABL1, GCN1, INTS2, PRRC2C, ZFPM2, CPE, MIDEAS, IRF2BP2, DLG1, HIPK3, RELCH, CBL, DEGS1, PPP2R5C, CGNL1, SLC4A7, NUS1, TNS3, ERLIN2, ELAVL2, GGPS1, GABARAPL2, SESTD1,
TTC13, CERS6, UBR3, SOS2, HYCC2, AKAP13, MRPL53, NCKAP1, DAB2IP, CEP170, MIR22HG, TMEM47, EML5, TOM1L2, PARP8, VPS13A, LEPR, DOCK5, TMEM245, SLCO3A1, INO80D, COL4A1, FBXW7, ELOA, NSUN5,
TRAPPC6B, RAB11A, CPQ, EMC1, RIOK2, ALDH1A1, CMTM6, UNC79, SLMAP, NOLC1, SH3BGRL, NRCAM, SPRY4, ADGRF5, KCTD8, MTAP, INHBA, R3HDM1, WASL, CAMSAP2, DENND5A, MAST4, UNKL, TM6SF1, SCOC,
VPS36, CSNK1E, ATP13A3, GALNT7, KANK2, HSPA4L, MMUT, ERGIC2, PRDM2, ATP1B3, KLF6, HSD17B7, FHIP2A, NIPAL4, ZC3H12C, CHRNB1, LRRFIP1, ERN1, PURB, ZDHHC21, STC1, KIAA0232, CNTD1, SPRTN, CRK,
MARCKSL1, FLNB, PLA2R1, SEPTIN7, TNFRSF12A, SUN1, HSPA1B, APC, PALLD, WSB1, SLC25A4, BMPR2, SCYL3, AZIN1, SHROOM4, TAOK1, MICALL1, ABHD15, ZNF451, FXR1, LARP1, NCOA4, RCOR1, CDH13, TM4SF1,
SON, PGGT1B, ADAM9, GOLGA3, ZC3H12A, LDB3, RNF111, ETS1, ARAF, LARP4B, SOCS7, FAM13B, EDIL3, YTHDF3, FGF2, STXBP3, RASSF1, ELF1, GLIS2, KIAA1191, DIP2C, PWWP3B, CRIM1, NR4A1, CSNK1D,
ESM1, GDI1, FBRS, RNF6, COL12A1, STEAP2, PIK3C2A, CALD1, TRIM24, VOPP1, NAT8B, DMTF1, LRCH1, CEMIP2, RB1, PCDH7, WDR37, OTUD4, PDK4, RC3H2, DOCK7, TP53BP2, ADCY6, CUX1, PPM1B,
SAMD4A, SPTAN1, DOT1L, SPOCK3, STYK1, EDEM3, MSRB3, RNF4, UTRN, PABPC5, PGRMC2, COL19A1, OTUD6B, FHIP2B, KCNK13, KIF20B, DYNLT3, IER5, MYH10, TRIM44, PHTF2, PDLIM5, PRRC2B, SNRPD3, MEX3C,
DDHD2, TCAF1, PTPRE, EPN2, AOPEP, XPR1, BRWD1, USP32, LMBRD1, PARM1, IER3, CAMK2G, RRM2B, CNOT4, LGR6, DCBLD2, KATNBL1, BGN, ITGA8, SLC10A7, RASSF3, ASH1L, STX12, DYNLL1, PITPNA,
TBC1D10A, SIK3, PPP1R10, NKAIN2, EZH1, ECM1, CRYAB, WWP1, MAP2K5, DUSP10, THSD1, BRD1, SIKE1, SS18, FOSL1, DIDO1, MEGF8, BLZF1, DNLZ, SRP14, EIF4G3, TM9SF3, DLX2, FBXO11

Decreased expression (1051):
ATG5, MCRS1, MRPL54, NTHL1, IRF3, TBC1D22B, PTDSS2, MED11, PTPA, NUDT1, DGCR6, ARMC10, STUB1, SLC46A1, MRPS24, FGF21, RING1, NSUN4, FBXO31, THTPA, UQCC2, ZNF260, NTAN1, MCU, TSPO,
B9D1, DDRGK1, NELFE, BCL7C, TIGD2, PARD6A, SNX21, ACAA2, NT5M, MZT2A, ELP3, MYBPHL, INTS13, DTNBP1, ADAD1, TOR2A, CAPG, MLH1, CARS2, LYPLAL1, PDIA4, TMCO1, PRXL2B, NELFB, DERL2,
B4GALT2, CDC42EP5, PIAS4, SLC38A7, PNMA8B, METTL1, CNPPD1, ATOH1, MRPL23, AMZ2, SCYL1, CLPB, MAD2L2, ZFAND2B, TSEN2, DNAJC4, TFPT, POLR2I, GCAT, TSGA10, TRADD, BCS1L, AFG3L1P, GNPAT, ZGLP1,
PAOX, GALK1, MRPL4, MINDY1, ABHD12, TTC9C, FLAD1, TRMT2A, SPMIP5, TOR3A, NCAN, ANAPC11, OTUB2, TMEM121, DET1, GRK3, COQ6, SF3B2, INTS5, APOM, ASNSD1, DDX28, MAD1L1, CA6, LONP1,
TRIB3, USF2, BZW2, SIRAL1, RPP25L, SFXN4, ZNF205, ALDH16A1, ACSL5, IDH3G, PRDM5, TBC1D7, DHRS7B, WASHC5, ARHGEF15, RIOK1, PRMT9, KCNIP3, DUS2, NPEPL1, AARS2, IL13RA1, KEAP1, CFAP410, MRPS16,
ZNF250, EPRS1, MBD3, FAHD2A, KRTCAP2, ZFYVE19, SLC37A3, ECHDC2, IZUMO1, CDK4, SPATA16, PRR29, ZDHHC6, TRAPPC9, SMAP2, IL4I1, LSP1, ST7L, ARL15, MIPEP, NDUFB2, EIF1B, C2orf76, KRT72, OSCP1,
CHCHD6, OVCA2, MIR425, ZNHIT1, SCAND1, GORASP1, ATP5F1A, SERGEF, DNAJC15, PLCL2, RGS10, RNASEH2C, CYB561D2, LMO1, PRXL2C, NOP53, DUSP19, CRYZ, NRBP1, VARS1, GPC1, SEMA4D, HACL2, FUNDC2, PLAG1,
COMMD1, PTGES2, YME1L1, BIVM, ALG5, TBXA2R, ABI3, MRPS15, PYCR3, CLTC, CLASP1, ANAPC7, PCK2, COX6A2, NUBPL, COA8, RPL22L1, BLOC1S5, MRAS, MROH1, CRLS1, EEF1AKMT1, APOBEC3B, ALKBH7, PEX11G,
SUPT3H, MORN5, MRPL24, FBXO10, TMEM219, DYM, COA4, LIAS, EFR3A, PIGU, ARTN, PRDX3, ASPSCR1, PCYT2, SLC3A2, GPS2, ZBTB45, ZFPL1, SLC35H1, CELA3B, NDUFV2, MVD, ARFIP2, CHAC1, METTL2A,
KXD1, MTSS2, SLC38A9, POLR3C, APOOL, NDUFS8, PARN, RABL6, SPSB2, THOP1, NDUFB9, MVK, EDEM1, SLC6A9, WDR41, PHF20, ARRDC1, EIF2B5, ARRB2, HIBCH, REEP5, CARM1, CERS4, DDIT3, HBP1,
ARL8B, NRIP2, SLC12A1, FKBP4, UAP1L1, MBLAC1, MVB12A, TPMT, AKAP9, CIMAP1B, PDXK, CMSS1, GMPPA, PSMB6, ECHS1, PVR, TYW1, MRPL48, PSMG1, DIABLO, TRMT10B, DEDD, PTMS, RCSD1, MTSS1,
HAX1, LSM10, PSMB4, SMARCD2, DDT, OGG1, RASL12, TRNAU1AP, RLIM, GGA2, ALDH18A1, USP3, PIH1D1, SAMD1, OSGEP, THAP11, TRIM35, CALHM6, TXNRD2, TLCD1, CCNY, GRAMD2B, PLGRKT, GGCT, ACACB,
NT5DC2, FIZ1, NIT1, MTG2, VLDLR, HERPUD1, FAM162A, FOXJ1, AARS1, TRA2B, GLE1, RP9, PHF23, TEX22, SARS2, GPT2, TWF2, CCDC107, CHURC1, RWDD2B, NDRG1, KLK3, PELO, ZNF48, GALNT3,
SCRN2, SLAIN1, DERA, SFXN1, TIMM17B, KLHL18, SETD1A, RAB3IL1, KATNAL2, UXT, LMTK3, ARMCX3, PDP2, ZBP1, PTOV1, DAP3, COMMD5, PGPEP1, COPZ1, EIF3I, UPB1, TSC22D3, RPN1, MTR, KDM2A,
PSD4, MRPL58, SAMM50, ACY1, AMER1, RASA3, NDUFB4, FADS1, CSTPP1, ANO10, TTC7A, DUS3L, RXRB, HDGF, TRIM61, RNF31, UBTF, GCLM, RBM10, PIGO, PRKCZ, PIGY, CRAT, MRPL46, SLC35A2,
MRPL2, WASHC1, MRPL11, CNPY3, SSC4D, TREX2, TMEM214, HOXD9, ZNF184, ANKRD54, ZDHHC3, CDK2AP1, FBXL15, MPND, TMEM167A, TADA3, CDKAL1, DIS3L, MYPOP, SLC35F6, MCCC2, ANAPC5, EP400, CCDC198, ABCB6,
KAT5, BCKDK, SLC22A4, INTS4, CHRNA9, COQ4, UBR7, NUDT16L1, PEX19, IFT88, MXD4, GTF2IRD2, SORD, CALY, STX11, NAPB, POMT1, TCP1, EVL, MRPS18A, KLKB1, SYS1, ZNF416, PPOX, POLDIP2,
SRD5A3, GPR146, ZNF764, UFSP2, ACTR1A, MPC2, OSGEPL1, EEF2K, PKN1, DERL1, SLC6A8, WDR33, INPP5B, HECTD3, KPTN, DUS4L, NTPCR, GUK1, SLC27A4, SLC25A51, COL23A1, CXXC1, KIF17, EPHB2, ADCK1,
EXOSC4, ELMO1, ABI2, CHRNB4, MAN2C1, CUTA, CRACR2B, FBXW2, ZFP28, COQ3, HS1BP3, EARS2, TNNT1, CIB2, VPS35L, RNH1, POLR1C, DIS3L2, ARHGEF2, CXorf65, NDUFV1, TSPYL4, NCAPH2, SLC52A2, TOMM40L,
SELENOM, CCAR2, LIMD2, HINT3, PLCD4, SIN3B, SNTG2, ERI3, CYP11A1, TMEM39B, NPHP1, CORO1A, IRAK1, ORC3, RFX8, CASR, FN3K, DPAGT1, IFT22, SHMT2, CHIA, AFP, LHPP, KGD4, STAT6,
PSMD9, ACOT2, MARS1, CCDC22, NCBP1, NSMF, CTNNBL1, GDI2, SLC6A18, ALDH1L2, PDXDC1, SUMO3, CHRAC1, RNF139, WDSUB1, OXA1L, GNAZ, MLEC, DTX2, PIH1D2, LPAR2, TCHHL1, TTLL10, POMT2, ASCL3,
MAF1, EDF1, SAYSD1, EEFSEC, DNAH7, ERAL1, CORO1B, PSMB10, EMC3, AP5S1, NME6, PDK3, ZNF524, PPP1R21, AP2A2, CYP21A2, NDUFB5, COQ8B, MYH7B, FBXO4, FAM50A, MBOAT7, STX5, ANKEF1, PAGR1,
TMUB1, METTL22, TMEM208, SARS1, GRM1, ASCC1, IER3IP1, NUDT8, GTF2H4, CBR4, PPIB, LZTR1, RPL36, RHBDD3, WDR54, VPS72, WTAP, TMEM143, TBCB, TMEM192, GAS7, TFAP2D, CDR2L, RPAP1, ACBD6,
HOMER2, AGPAT3, IGDCC4, PTAR1, RSRC2, PPDPF, PEX1, EIF3E, YIPF6, MLYCD, THOC3, RPS6KA4, TRAF2, NME8, SLC30A2, RHBDL2, ZNF426, SLC25A39, APOC4, TOM1, FCSK, LAMTOR1, SMO, GCDH, ELP2,
PIGX, CD99, RETREG2, AGTRAP, PANX1, SCLY, RNASET2, XPOT, FADS2, MMAB, NUDT17, IMMT, TXNL4B, AKT2, GPATCH2L, FARS2, MRPL28, ZNF879, TARS2, CDK20, HSD17B8, GUCD1, NAGPA, SHC2, GLI1,
PPM1M, KCNIP4, MKRN1, ARL6, AMDHD2, SMYD2, POLR1H, CSMD2, GADL1, CHCHD5, PPP6R2, LRRC36, SUDS3, MCRIP1, ADCK2, IFT56, IFT52, MICU1, ZP1, TMEM100, TMEM234, ITGB7, ABHD5, MKRN2, LSS,
AP1M1, CCDC106, SPACA3, TMEM268, KCNMA1, NSMCE1, SEC22A, SVBP, PHF7, DMAC1, OSBPL10, TRIM27, NEURL1, NABP2, CIDEA, DDX50, TMEM98, SLC1A4, SERAC1, DLG2, UROD, IL2RG, CHPT1, FXN, KYAT3,
CBX3, LRP2, PTCD2, LY6G6C, HSPB8, BAK1, SLC35F4, MTA3, ZNF623, RENBP, STXBP2, ALDH9A1, SERPINB9, INSIG1, PEX10, CDO1, COMMD9, RPL13, SMPD5, PTDSS1, NKX6-3, FAM229B, OPA3, SYN2, CIMIP4,
PTCD1, TPGS1, METRN, CUL9, OBSL1, SMARCB1, GTF3A, FBXL6, UBFD1, FBXL8, ACBD4, SERPINA1, LRRC17, KCNN1, MORN1, SRI, ARMC6, LCK, HSCB, MRPS35, MRPL17, PSMG4, LARS1, IRX5, DHX34,
VPS8, DHRS13, CABYR, RESP18, MTMR9, POLA2, CIT, LRRC56, GPX4, CAPN1, VPS35, HADHB, SOCS1, BOLA1, EIF4B, HDAC10, UBXN6, GUCA1A, ERMARD, SF3A2, TOP1MT, DUSP11, GINS4, MARF1, SHKBP1,
ERBB3, UNC119, PLA2G1B, IGFBP6, CD82, ARFGAP3, TMEM109, EVC, RPSA, ITGB1BP1, ALS2, AKT3, WDR75, GLA, COP1, KLHDC3, ABLIM2, ARMC9, USP37, APBA1, TFB1M, NIT2, LGALS3, SLITRK3, GSTM5,
CPN2, LCE1D, LMNA, CTDNEP1, SLX1B, MARCKS, BAP1, NDUFS7, SPG21, HGSNAT, ESS2, ATP5MC1, TMEM14C, NT5C3B, TBL1XR1, ZNF274, RHOG, TBC1D17, CHCHD7, GPD1L, PHOSPHO2, HLA-G, ACSM3, SELENOV, HAL,
VPS4A, ATF5, KIF5A, FBXO27, KDM7A, VILL, TPD52L2, AMHR2, NUDT5, FUT8, SEMA3G, SLC38A10, CYBA, BRDT, PRKCSH, RETSAT, SEPTIN5, FRAT1, NUDT19, PEX12, SLC7A3, KRTAP4-3, TAF10, R3HDM4, DOK7,
RGL3, EBP, FYRD1, INVS, CHCHD1, MFSD11, MORN3, CTXN2, DRG1, LETMD1, RSPH3, RALBP1, IGHM, WARS2, PSMD13, EIF2B4, CIART, RCAN3, FADD, LOC101928991, TRIM28, MAP3K10, ENDOG, DPH1, FANCF,
NDUFA12, NOL3, WWOX, HPS6, CLYBL, TMEM132E, EML3, PIGC, PRRG2, G0S2, CDK16, ETL4, ASRGL1, AHNAK, FLYWCH1, CAB39L, ADCK5, NOS1, LCMT2, CDKN1B, DACH2, TESPA1, RBM5, YIPF1, ECE1,
SSBP4, ST7, MAPK8IP1, RAB29, API5, PYCR1, SCRT2, VAC14, TMEM140, BICDL1, LRCH4, RPS6, BAAT, TAB1, WWP2, PLCD1, AGBL5, PRRT4, PDC, PBX2, ACAT1, ZNF354C, CEP112, RIT1, EME2,
PRCP, FECH, DCAKD, ZCCHC14, SLC6A7, CAMK1, DAZAP2, CHRNB2, SNX1, CRYL1, ZFP64, COPB1, METTL3, PLPP6, TMEM200C, ZNF746, VAT1, LAMTOR5, KAT7, SNF8, BLVRA, ARFGAP1, SLC35B2, ANGPTL6, UQCR10,
HSDL1, P4HTM, TM2D2, TELO2, U2AF1L4, TNRC18, CFAP57, MFRP, YARS1, MLIP, BHLHA9, POGK, CYB561D1, WASHC3, GNB1L, EVI2B, FBH1, ASIP, KDM2B, ZFP14, PPP2R5B, RTN4RL1, NUDT21, PARS2, MACO1,
EXOSC10, RFC1, ANKZF1, ANKRD44, UBOX5, HAAO, LRP3, ANKRD24, SHF, DNAJC30, MCC, RARG, WNT6, GABPB2, TRUB2, MPC1, KLHL25, FAM120B, DEF8, SLC25A1, PEX5L, MRM2, RPS24, ARCN1, TRIP6,
GPRIN1, ZGPAT, RITA1, DHCR24, MAZ, SRCIN1, TAL2, GLUL, DNAL4, SORBS3, DBNL, GKN2, DKKL1, MAP1LC3A, HDDC2, SURF4, SPRED2, THOC5, INO80B, ZMAT5, SPESP1, DSCAML1, SWSAP1, REPIN1, XAB2,
TMEM160, ENDOD1, EBPL, SALL4, CADM3, CD93, APOA1, STRN4, MRPS26, H2AZ1, COX20, ACTR1B, GALT, EIF4EBP1, AKR7A2, SLC1A5, COX8BP, AP3S2, GNL1, ZNF768, THEM4, DSCAM, BTNL9, CYP2J2, C9orf43,
HSDL2, CNTFR, FDFT1, DELE1, NTRK3, ATP6V0B, NUDT9, CGRRF1, EVA1B, CUEDC2, ADAP1, RPAP2, EGLN2, CLDN9, LTAP1, IFI30, AGPAT2, OMG, KCNIP2, TRIM45, SP100, PPP2R5D, RBM42, PRDX5, HSPBP1,
PHOX2B

Set: wt1_00000000_mouse_embryonic_fibroblast_mef_lof_mouse_gpl1261_gse15325
Study: GSE15325
Link: http://www.ncbi.nlm.nih.gov/geo/query/acc.cgi?acc=GSE15325
